Gene list: MTX1
Species: Homo sapiens
Database: Harmonizome dataset LINCS L1000 CMAP CRISPR Knockout Consensus Signatures
Description: metaxin 1.  (NCBI Entrez Gene Database, 4580)
Link: https://ncbi.nlm.nih.gov/gene/4580
Set type: gene perturbation
Association: gene-gene associations by differential expression of gene A following perturbation of gene B
Measurement: gene expression by L1000 assay

Increased expression (250):
GAPDH, OLFM4, HBB, MMP12, HS2ST1, NELL2, CSGALNACT1, NMU, NTS, CDC20, BGN, PAN2, CEACAM5, BMP4, SMC1A, PCP4, CASP10, PRKDC, SORD, CXADR, IGFBP5, HOXC6, PRUNE2, VSNL1, RRAGA,
TSPAN7, PPP3CA, FABP1, TARP, LGALS13, DPYSL3, PCSK1, PCGF2, DEFA6, TCN1, DCXR, QPCT, PUF60, PRDX2, LEF1, NUCKS1, PI3, FERMT1, PRKCA, BANK1, CHKB, ARL6IP1, SLC6A8, S100A8, NEFH,
KCNN2, ADAT1, PRIM1, HEPH, FOXM1, S100A7, HBD, DHFR, CDH1, RNASEH2A, PRTN3, SLC37A4, RFC5, POU4F1, LRP4, BRCA1, FRZB, ERLIN2, ALDH5A1, NCAM1, SLC35E2B, GLOD4, STON1, MARCKS, GLO1,
NQO2, SLCO1B3, CBR4, MKI67, PDZK1IP1, GANAB, GIPC2, PTPRZ1, TCF7, DIRAS3, KRT1, CLC, PPBP, DEFA5, MDC1, UNG, CYP4F3, ELANE, TFF1, GINS1, VCAM1, ACP3, RDH11, ESD, CDH17,
DUOX2, NDRG1, H1-10, CXCL14, ID4, CD200, NEK2, AQP1, MDFIC, TNFSF13B, ANOS1, TCEAL2, GIMAP4, ACSM3, NPY, BPHL, PIM1, DPEP1, LY6D, ABCG2, MYO1D, NPTX1, INSIG1, LMNB2, ARG2,
PCYOX1L, GLG1, GLB1L2, AGPAT1, TMEM158, AHSP, SERPINE2, BIRC5, UBQLN2, ALDH9A1, TECR, LSM2, FUS, LIG1, ECHS1, AKAP7, AGT, NCAPD3, NCAPG2, PLIN2, ASPM, GATD3, HMMR, SERPINB9, CCNF,
ASF1B, KRT20, H2AX, ZMYM3, ASH2L, ELOVL6, HNRNPA3, PRC1, USP7, TMSB15A, MPP1, RNASE2, GPA33, KIF20A, VEGFA, CDC7, KIF4A, RAD23B, ATP5MC2, HADHA, DEFA4, DHCR7, MTCH2, SLC7A1, B3GNT1,
PSIP1, DEK, RPS4Y1, ERI2, PIMREG, BUB3, NR1I2, SLC38A10, AOC1, SPINT2, NUDT4, KIF18B, POLE2, C8orf33, HDAC6, HMGB1, ACACA, TMEM106C, RNF43, PLN, HOXB7, DEGS1, MRPL57, RNF128, BCL11B,
KIF15, ADCY2, AQP3, ALDH1A1, PAK1, TRMT5, SRRM2, ENO2, ATP10B, CENPF, ZBTB18, DLGAP5, SNCA, STEAP1, LRP8, KLK2, AMD1, GLB1, ZFP36L2, MARCHF8, HNRNPH1, ICMT, EIF2AK2, TMEM106B, GUSB,
L1TD1, PRPF19, GLUD1, NRN1, SPOCK1, IMPA2, ADD3, PAFAH1B3, VDAC3, MATN2, CHPT1, CYB561, BPI, TCTA, SORL1, NUDT21, KLRB1, EPHB2, CCL4, MIPEP, BDH1, LAGE3, S100A12, ADD2, ATXN7L3B

Decreased expression (249):
SSBP2, SPRED2, SGK1, MGLL, ADAMTS1, IFI27, RFTN1, SPRY2, SCGB2A1, GPRC5A, TFPI2, MEIS1, FIS1, KRT7, HSPA1A, AKAP8, SCGB1D2, MIR22HG, HMOX1, DUSP5, PLK2, STAT3, RGS13, XIC, SIK1,
ATF3, FN1, TAGLN2, SPRY1, H2BC12, SCGB2A2, BEX4, LIMCH1, CNTN1, EMP1, IFI16, DSE, MX1, RGCC, CXCL13, TRIM22, ABCG1, CYP4B1, PDZD2, PELI1, MECOM, FHL2, MVP, RIN2, OXTR,
ISG20, AREG, GADD45A, SERPING1, G0S2, PLEKHA5, OXA1L, IFIT1, TPM4, GPNMB, KRT23, IL6, PFKFB3, RND3, PRKAR2B, SLC31A2, PLCB1, NT5E, DUSP1, FNDC3B, SERPINB2, CP, CFH, TGFBI, RYBP,
MBOAT7, DRAM1, TIPARP, MBL2, PMAIP1, COL15A1, MFAP5, CPM, LY96, TUFT1, PERP, MCL1, HSPA4L, SMURF2, TRIP6, ADAM9, IGF2BP3, FTH1, FOXD1, TBC1D8, RBPMS, DEFB1, ADH1B, TNFRSF10B, FBN2,
KRT19, PEG10, MITF, AHR, SLC38A1, ISG15, IER5, ZMAT3, OSBPL1A, PTHLH, PPP1R15A, YRDC, SPRY4, GNG11, SNAI2, HERPUD1, PPP1R3C, HLA-DQA1, RALA, MAB21L1, KLF9, SWAP70, MYC, DCN, PRSS23,
TM4SF1, FLRT3, H2AC6, AKAP12, DNAJB9, DNAJC2, CFB, BTG3, BIK, MNAT1, GLRX, CLU, ASAP2, PLAUR, FADS3, WASL, IGFBP6, STK17A, ZNF91, THBS1, EOLA1, PDE4DIP, CXCL2, ECM1, LOXL2,
STC2, MN1, ERBB4, GAREM1, YPEL5, EOLA2, SPATS2L, EMX2, ELL2, SDC2, DNAJB2, SHC1, TNFRSF12A, ARHGAP29, BCL6, KRT18, RUBCN, LIMA1, PELO, SH3BP4, TIMP1, TBC1D9, GPX3, RAB11FIP1, ZBTB43,
SFRP1, ASNS, TUBB6, KRAS, MYOF, MAFF, NELL1, SGCE, ELK3, HSD17B2, SP100, BTF3P11, FOLR1, KRT14, LHFPL2, ACSL3, DPYSL2, NPC1, H2BC5, CD59, ATP2B1, CCNA2, ATP6V1G1, OSR2, DYNLL1,
SNAPC1, RHOBTB3, CYB5R2, AKR1C2, POSTN, KRT5, IFI44L, CDKN1A, ZKSCAN1, AUTS2, CCND1, RAB9A, SNRPB, PEG3, SIX1, GRAMD2B, TOR4A, PMP22, PTER, ARPC1B, LPXN, IL6ST, EGR1, CD14, FXR1,
DDA1, FBN1, SERPINE1, UPK1B, MT1E, MYO1B, SDCBP, XAF1, RHOD, KRT17, TAGLN, CLEC3B, VTCN1, NR4A1, LARP6, MMP1, GLUL, IRF7, C3, ADAMTS5, PLEKHM1, DAB2, ENC1, AMIGO2
